Organism: Homo sapiens
Source: Harmonizome dataset CMAP Signatures of Differentially Expressed Genes for Small Molecules
Set type: small molecule perturbation
Association: gene-small molecule associations by differential expression of gene following small molecule perturbation
Measurement: gene expression by microarray

Increased expression (100):
ABCC3 ADM AEN AKR1B1 AKR1C1 AKR1C2 AKR1C3 ANXA1 AP5Z1 ARHGDIB ASNS ATF3 ATRN BCAM BCL2L11 CACNA1H CBR3 CCNE1 CD55 CDADC1 CDC42EP1 CDYL CHAC1 CLUHP3 CREM
CYP3A4 DDIT3 DGAT1 DNAJB1 DNAJB4 DNMT3A DUSP4 EGR1 ELF4 ELK4 ELMO2 EPHA2 ESRRA ETV5 FERRY3 FOSL1 GCLM GNG7 GRB10 HBEGF HMOX1 HOMER3 HSPA1L HSPA6 ICOSLG
ING1 ISG20 ITGB5 KIAA0319L KIF5C LDB1 LOC644450 LRP8 MDM2 ME1 MINDY3 MIR22HG MPP3 MYCL NR1D2 NUPR1 OMG OSGIN1 PCGF3 PCK2 PCLO PHLDA1 PMAIP1 POLL PRMT2IP
PRNP PSEN1 RNGTT SAPCD1 SLC1A4 SLC25A21 SLC30A1 SLC7A1 SLC7A11 SMURF1 STIP1 STOML1 STYK1 TBC1D30 TES TICAM1 TIMM10B TINF2 TMEM158 TRIM16 TXNRD1 UNKL VEGFA ZNF609 ZYX

Decreased expression (96):
- ACTN3 (actinin alpha 3)
- ARID5A (AT-rich interaction domain 5A)
- ARMCX1 (armadillo repeat containing X-linked 1)
- ARMCX2 (armadillo repeat containing X-linked 2)
- ASB7 (ankyrin repeat and SOCS box containing 7)
- ASPHD1 (aspartate beta-hydroxylase domain containing 1)
- ATAT1 (alpha tubulin acetyltransferase 1)
- BAHCC1 (BAH domain and coiled-coil containing 1)
- BCL11B (BCL11 transcription factor B)
- BRINP3 (BMP/retinoic acid inducible neural specific 3)
- CSTA (cystatin A)
- CTSF (cathepsin F)
- CYP1A1 (cytochrome P450 family 1 subfamily A member 1)
- CYP26A1 (cytochrome P450 family 26 subfamily A member 1)
- DBNDD1 (dysbindin domain containing 1)
- DNA2 (DNA replication helicase/nuclease 2)
- DNAJC22 (DnaJ heat shock protein family (Hsp40) member C22)
- DZANK1 (double zinc ribbon and ankyrin repeat domains 1)
- EMID1 (EMI domain containing 1)
- EPB41L5 (erythrocyte membrane protein band 4.1 like 5)
- F2R (coagulation factor II thrombin receptor)
- FLJ11710
- FUZ (fuzzy planar cell polarity protein)
- GATA4 (GATA binding protein 4)
- GJA1 (gap junction protein alpha 1)
- GLB1L (galactosidase beta 1 like)
- GLCE (glucuronic acid epimerase)
- GUCY1B2 (guanylate cyclase 1 soluble subunit beta 2 (pseudogene))
- H2AJ (H2A.J histone)
- H2BC10 (H2B clustered histone 10)
- HLA-DRB1 (major histocompatibility complex, class II, DR beta 1)
- HOXB2 (homeobox B2)
- HOXC6 (homeobox C6)
- HSD17B11 (hydroxysteroid 17-beta dehydrogenase 11)
- JAK2 (Janus kinase 2)
- KLK5 (kallikrein related peptidase 5)
- LHX6 (LIM homeobox 6)
- LRCH1 (leucine rich repeats and calponin homology domain containing 1)
- MAFB (MAF bZIP transcription factor B)
- MINDY1 (MINDY lysine 48 deubiquitinase 1)
- MPPED2 (metallophosphoesterase domain containing 2)
- MXD3 (MAX dimerization protein 3)
- MYLIP (myosin regulatory light chain interacting protein)
- N4BP3 (NEDD4 binding protein 3)
- NHERF2 (NHERF family PDZ scaffold protein 2)
- NIPAL2 (NIPA like domain containing 2)
- NOD1 (nucleotide binding oligomerization domain containing 1)
- NRSN2 (neurensin 2)
- NUDT13 (nudix hydrolase 13)
- NYNRIN (NYN domain and retroviral integrase containing)
- OSMR (oncostatin M receptor)
- PARP12 (poly(ADP-ribose) polymerase family member 12)
- PIK3R2 (phosphoinositide-3-kinase regulatory subunit 2)
- PKIA (cAMP-dependent protein kinase inhibitor alpha)
- PLSCR4 (phospholipid scramblase 4)
- PMCHL1 (pro-melanin concentrating hormone like 1 (pseudogene))
- PMP22 (peripheral myelin protein 22)
- PPP1R3C (protein phosphatase 1 regulatory subunit 3C)
- PPT2 (palmitoyl-protein thioesterase 2)
- PRR15L (proline rich 15 like)
- PRR3 (proline rich 3)
- RAB27B (RAB27B, member RAS oncogene family)
- RGS17 (regulator of G protein signaling 17)
- RGS2 (regulator of G protein signaling 2)
- RIBC2 (RIB43A domain with coiled-coils 2)
- RIGI (RNA sensor RIG-I)
- RNF2 (ring finger protein 2)
- RPL23AP32 (ribosomal protein L23a pseudogene 32)
- RPRM (reprimo, TP53 dependent G2 arrest mediator homolog)
- SALL2 (spalt like transcription factor 2)
- SAYSD1 (SAYSVFN motif domain containing 1)
- SGCG (sarcoglycan gamma)
- SLC12A9 (solute carrier family 12 member 9)
- SLC16A10 (solute carrier family 16 member 10)
- SLC25A40 (solute carrier family 25 member 40)
- SLC38A12 (solute carrier family 38 member 12)
- SLC52A1 (solute carrier family 52 member 1)
- SLC9A2 (solute carrier family 9 member A2)
- SMAD7 (SMAD family member 7)
- SOBP (sine oculis binding protein homolog)
- SPINK5 (serine peptidase inhibitor Kazal type 5)
- STARD13 (StAR related lipid transfer domain containing 13)
- SULT2B1 (sulfotransferase family 2B member 1)
- TANC2 (tetratricopeptide repeat, ankyrin repeat and coiled-coil containing 2)
- TCEAL1 (transcription elongation factor A like 1)
- TENT5C (terminal nucleotidyltransferase 5C)
- TESK2 (testis associated actin remodelling kinase 2)
- TFAP4 (transcription factor AP-4)
- TMC5 (transmembrane channel like 5)
- TRAF5 (TNF receptor associated factor 5)
- TXNIP (thioredoxin interacting protein)
- UBQLN4 (ubiquilin 4)
- VASH2 (vasohibin 2)
- VIPR1 (vasoactive intestinal peptide receptor 1)
- ZHX2 (zinc fingers and homeoboxes 2)
- ZNF350 (zinc finger protein 350)

Gene list: lomustine-7045
